DDR1 knockdown 96h PC3
Homo sapiens, Enrichr library L1000 Kinase and GPCR Perturbations

Set type: genes differentially expressed after knockdown, knockout, mutation or overexpression of the named gene
Resource: https://clue.io/

Up-regulated or higher (300):
ABCC5 ACSS3 ADAM28 ADAMTS20 ADAP1 ADGRG3 AGBL3 AGGF1 AGL AGO1 ALAS1 AMELX ANKMY1 AQP1 ATG4B ATG5 BPESC1 BRS3 BTBD7 C1orf216 C1QTNF1 C5AR2 CAAP1 CACNA1E CACNA1I
CADM3 CARD14 CATR1 CBLB CCDC30 CCDC85C CCR8 CD248 CDC14A CDH9 CDK5RAP3 CDY1 CEACAM21 CEP162 CEP164 CES1 CFAP68 CHRND CNKSR2 CNOT4 COX7A2 CRX CRYBB2P1 CRYBG2 CYP2U1
CYSLTR1 DCAF13 DDB2 DDR1-DT DELEC1 DKFZP434C153 DLGAP1 DNAAF11 DNAJC28 DRD2 DYM ELF1 ELOC EMX1 ESR2 FAM106A FAM13C FBXO11 FBXO4 FCGR1A FEZ2 FGF23 FLJ11292 FLJ11710 FLJ20712
FLJ21369 FRAS1 FRMPD4 FSCN2 GAB1 GABRA1 GABRA4 GABRQ GCKR GCM1 GEMIN8 GID8 GLRA3 GMEB2 GMPPA GP6 GPKOW GPR15 GPR22 GRIN1 GRIN2B GRTP1 H2AC14 H2AC16 H2AC18
H2AC4 H2BC6 H4C13 HAUS3 HCN4 HDLBP HECW1 HEPH HESX1 HEXA-AS1 HOXA5 HOXD11 HP HPS1 HRH4 IFNA1 IFNA10 IFNW1 IGKV1-5 IL23A IL6 IMPG1 INE1 INPP4A INSL5
INTS3 IRF3 ITGB1 KIAA1614 KLHL2 KLHL25 KLHL28 KLRB1 KRTAP1-1 KRTAP2-4 LCOR LFNG LOC100127886 LOC100287483 LOC100505960 LOC100507164 LOC390940 LOC647070 LSP1 LUZP4 MAGEB3 MAP1LC3B MAP2K1 MC3R MCF2L2
MEAK7 MFSD11 MGC13053 MGC4859 MMRN2 MT3 MTF1 MTMR7 MYF5 MYLK3 MZT2B NAG18 NCOA3 NCOR1 NDUFAF5 NEU2 NFATC2IP NOL10 NOS1 NOX3 NPY4R NSD3 NSDHL NSUN7 NYX
OGFR OR2F2 OR7A10 OR7A17 ORC6 OTUD4 PARL PAX5 PCDH11X PCDHB8 PCDHGA11 PDC PDE4C PDE6C PDGFB PDGFD PHAF1 PKD1L1-AS1 PKDREJ PLCH2 PLSCR1 PMCHL1 PMFBP1 POU2AF1 PPP4R2
PRDM5 PRKY PSG11 PSMB3 PTGS2 PTH R3HCC1L RAB40A RAB9BP1 RAD21L1 RALA RASGRF1 RFPL1 RHOH RNF122 RPA4 RPL13A RPL18 RPL27 RPL7 RPS28 RREB1 S100G S1PR2 SART3
SBNO1 SCN11A SCN8A SCNM1 SEC23A SEC24D SEMA7A SERPIND1 SLC24A2 SLC25A6 SLC4A10 SLC66A3 SLC6A2 SMG5 SMIM14 SMNDC1 SNRNP35 SOX30 SPATA31F2P SPICE1 SPSB3 SSTR3 SUSD5 SYCE1L TAAR5
TAS2R3 TBX4 TCF4 TEX12 THAP9 THPO TMEM140 TMEM177 TMOD2 TNFAIP3 TNR TP63 TPT1 TRMT44 TRPC5 TRPM1 TRPV5 TSC22D3 TUBG2 UBA52 UBE2K UBQLN4 UGP2 UPF1 VENTXP1
VHL WBP4 WNT2B WSB1 WSCD2 YAF2 YTHDC1 ZBTB10 ZBTB7A ZNF14 ZNF157 ZNF234 ZNF287 ZNF335 ZNF355P ZNF44 ZNF440 ZNF442 ZNF611 ZNF674 ZNF721 ZNF749 ZNF80 ZNF81 ZXDB

Down-regulated or lower (300):
CEP170B, RPL39, CMTM6, BUB1, ARHGEF10L, CNPPD1, AP1B1, FABP5, SRPK1, ADCK2, HSPA1L, RASSF4, ZNF484, MYL3, FGF22, PRM2, FNDC8, TREH, STOML1, CLPTM1, DFFB, POLR3D, ORC5, PIWIL1, CETN1,
CCHCR1, NCAPH, RRP9, RPAP1, KRTAP1-3, NAA11, GADD45GIP1, OPRM1, PCDHA9, TPMT, GALK1, KAT8, RND2, LRP3, SIL1, GPR135, POLR1F, C16orf95, TADA3, PPP2R5A, FKBP2, BPY2, TCL6, JHY, THAP11,
RPL29, MAGIX, RING1, TNP1, KIF2C, TM9SF3, CD34, KIFBP, AGTR2, KRAS, NPAP1, WDR77, MIIP, SYCP2, MCPH1, SCN3B, FIRRM, RSPH14, MBOAT7, PDPR, SOX14, XYLB, NR6A1, SIRT6, NAGK,
MED6, C10orf95, CATSPERB, CYP3A43, FGF16, ZNF23, MTMR10, RASSF8, OR2F1, DAB1, BMP3, FOXN3-AS2, LRP6, MTRR, PAPOLB, PPM1G, BRCA1, IGHG1, SMPD1, DDR1, PKM, CHAF1B, CHRNB1, MS4A5, TPT1P8,
RPS3A, THNSL1, CLCN1, FANCC, PBOV1, TSEN34, KCMF1, RPA1, GEMIN4, DHX57, SHCBP1L, H2AP, NUP205, SUV39H2, PARD6B, FLT4, WDR3, HADHA, PRIM2, ABHD3, MAP3K12, ZNF324B, PIDD1, AKAP4, FAM86C1P,
SLC35C1, KDM4D, DNM1, CEP55, GRIA4, L2HGDH, NOX4, ODF1, RBM42, MAPK11, CMKLR1, SGK2, DEPDC1, IFNB1, SLC9D1, RNF31, TEX264, IQSEC2, ADRB1, RNF185, NCKAP1, FKBP6, LZTS1, TPGS2, ASIP,
PFKFB4, HJURP, PRPF31, HYDIN, RAD54L2, ANP32CP, NPRL3, CDKL5, PSMC3, SSUH2, HDGFL3, ZSCAN12, CDKL2, TPSD1, LOC440434, HCRTR1, RFC2, FOLH1, UBQLN3, TUBA8, TMEM94, QKI, TCP11, ANKRD7, OR12D3,
DMC1, EFCAB11, BET1, TNFRSF11A, HAUS5, MS4A6A, SIRT3, LOC51145, NAGLU, MLL4, NHERF2, MASP1, EFCAB6, HNF1B, ASIC2, ZNF197, CENPI, LDHAL6B, CAD, METAP2, PAX4, GNPDA1, ACSBG2, REG1CP, CCDC28B,
RUVBL1, COQ8A, FOXJ2, KAT2B, LETM1, ABCD4, ABCA12, PIGO, EEF2KMT, RAB3D, RPS7, USP34, ZNF343, GIMAP4, BRSK2, ACSM1, LYZL6, CR2, ZP2, COQ9, SLC29A1, CMPK1, CLTC, VAMP3, KIF2A,
MECR, FAM182B, PGK2, SH3GL1, GTF3C2, ADAM20, FMO1, PIN1, DCC, RGS9, GDAP1L1, PEX11B, PCNX2, FHL3, B3GNT4, BMP10, TIMM9, SNTB2, PRPS1L1, TROAP, NPHP4, PRR3, ADAMTS7, HLA-B, TRPC6,
IRF2BP1, EXOC5, HMG20B, COG5, GABARAP, UCP3, POT1, LPCAT3, PGRMC1, OAZ3, KSR1, SMO, ADGRB3, ADORA1, UBE4B, ADCY10, CHMP4A, CACTIN, SLC36A1, TAS2R7, NAGA, RERE, SIGLEC7, NTN1, PLA2G3,
ADGRE3, CEACAM3, FOXN1, SMAD4, RPL3, NAA80, GOLGA6A, MIR600HG, SMCP, CYP20A1, INPP1, CDC45, TMEM115, PMPCB, OTUD7B, IQCE, PAX3, TRPC7, FOXM1, CLIC4, UQCRC2, POLR1E, TXNRD3, KIR3DX1, GLB1L
